Gene set: Differentially Expressed Genes In Cortex Of 10 Mon HD Q175 Mice Vs Q20 PMID26900923
Species: Mus musculus
Database: Enrichr library HDSigDB Mouse 2021
Study: PMID:26900923
Set type: gene signatures collected for Huntington's disease research
Resource: https://www.hdinhd.org/

Genes (1650):
Cilk1, Mettl17, Baiap2, Paqr7, Tmem14a, Parp4, Ms4a1, Ddah1, Melk, Kif22, Kctd15, Prdx5, Fam81a, Adarb1, Adcyap1, Onecut1, Nfxl1, Dclk2, Plpp3, Slc16a6, Dhcr7, Trmt2b, Tbc1d2, Evi2a, Bbx,
Cr1l, Nup93, Samd3, Cplx2, Stxbp2, Ccdc28b, Rtn4r, Nagk, Rasgef1b, Hira, Trak2, Pax2, Ewsr1, Pkig, Gldc, Stac3, Clvs2, Stil, Rc3h2, Mxra7, Thbs2, Arl5c, Nrgn, Gart, Kcnq1ot1,
Itga10, Rin1, Dlgap1, Rtkn2, Kif1a, Kcnip3, Zmpste24, Pak1, Man1c1, Ppp1r37, Apod, Prkca, Slc7a10, Pofut1, Lama4, Riok1, Chga, Pnma3, Ddit3, Smc1a, Acss1, Clpb, Nipal3, Mir22hg, Sulf1,
Rgs16, Dmpk, Cdh18, Cpne8, Adcy2, Ublcp1, Raf1, Qser1, Dok3, Atg12, Kcnc1, Apln, Rhobtb2, Trip10, Phf20, Inf2, Kcnc3, Gpcpd1, Lix1, Fahd1, Crhbp, Tyw5, Hey1, Dagla, Wnt10b,
Cd55, Ipo13, Msantd1, Amfr, Amt, Cdk16, Rnf130, Sema6a, Nap1l3, Flot2, Tmem196, Ttll11, Hspa1a, Pitpnm2, Tbkbp1, Timm22, Mcts1, Fam124a, Trpv2, Dusp13, Clic6, Igsf11, Sec14l2, Pkp1, Chuk,
Prpf40a, Kcnj9, Tnnc1, Tcap, Arhgap4, Vps8, Sorbs2, Schip1, Fam163a, Csf1, Adgrb1, Scg5, Atp10b, Aga, Rgs8, Sorcs3, Xpa, Chrna4, Rhpn1, Kctd4, Glra3, Hp1bp3, Myl6b, Trpc1, Tmem165,
Pfkl, Tbata, Coro7, Pkd1l3, Stag2, Igsf9b, Hras, Prune2, Cops7b, Cd6, Col20a1, Apold1, Dusp7, Ptk2b, Trim37, Habp4, Ilrun, Tmem141, Ncoa2, Bok, Relch, Klc1, Tmem179, Unc13d, Herc6,
Cdh4, Kmt5b, Stmn2, Rufy3, Skap2, Rasgrf2, Synpo, St3gal4, Catip, Fam117b, Mt3, Efnb2, Wdsub1, Entpd2, Ppp1r36, Klf3, Dennd3, Thsd7a, Ambra1, Fah, Cdh24, Rhou, Fst, Parva, Hrh3,
Cabp1, Ddit4l, Rad18, Scube1, Cdkl3, Kcnip2, Mast1, Slamf8, Tmem252, Gjb1, Stimate, Erfe, Gsg1l, Wt1, Nxn, Ubtf, Ttc9, Pdp1, Rdh10, Prx, Paxip1, Fdft1, Acss2, Piwil2, Arpp19,
Pmepa1, Rbp1, Arfgap3, Tgs1, Scml4, Plekhm3, Acsl6, Slc23a3, Sfxn5, Asl, Tsks, Nudt7, Cracdl, Anxa5, Slc45a3, Cables2, Fgf9, Rlim, Myl4, Vsnl1, Acox3, Rgs11, Kiz, Tro, Kcnj13,
Eya4, Traip, Cblb, Pld2, Higd1a, Pask, Lrtm2, Myorg, Aqp1, Chd3, Prcd, Vstm2l, Dock9, Oxsr1, Acot11, Chdh, Ttc9b, Lrrc32, Hsdl1, Brms1, Mamld1, Ciz1, Ednrb, Col8a2, Cdpf1,
Ehbp1, Optn, Sgsh, Il17rb, Acta1, Lrig1, Creld1, Atxn7l1, Fcho1, Adam23, Myh4, Yap1, Lama2, Smarcd3, Camk2n1, Yipf1, Ring1, Mst1, Trim71, Sh3rf2, Msh2, Nat8l, C4b, Ankrd44, Myo1a,
Sec23b, Cdh22, Zmynd8, Folh1, Ephx1, Necab2, Chl1, Reep2, Prss23, Cfap300, Tmprss11a, Grid2, Nptn, Adamtsl2, Eml1, Sirt1, Ttc7b, Kif16b, Timp4, Dgkz, Ccdc163, Prlr, Ncs1, Ssu72, Drc11l,
Vip, Rnf207, Fus, Pknox2, Hpn, Krt2, Gal3st3, Mapk8ip2, Hace1, Dcdc2b, N4bp2l1, Armcx4, Dusp18, Epm2a, Cybc1, Slc28a1, Depp1, Baz1a, Cited2, Wdr6, Stam2, Itga11, S1pr1, Camta2, Insm1,
Plxnb3, Abhd6, Rasl10a, Tmem176b, Dclk1, Tafa1, Wiz, Ppef1, Btbd10, Slc1a6, Lcp1, Npl, Eef2kmt, Phf1, Rps6ka2, Klhdc7a, Osbpl5, Plekhn1, Diras2, Ly6d, Mfge8, Rcc1, Gosr1, Rab5b, Hlf,
Hpcal1, Setd6, Mfap3l, Mybpc3, Pou2f2, Gfra2, Sf3b3, Afap1l1, Syt12, Cmbl, Igfbp2, Moxd1, Tcp11l2, Hrk, Coro1c, Cdc34, Gpr37l1, Cntfr, Atf6, Mctp2, Dpp10, Ephx2, Wfs1, St6galnac4, Kash5,
Samd14, Dcxr, Prxl2b, Tmprss7, Rspo2, Nupr1, Cep135, Cdh10, Ywhah, Glul, Rbm12, Antxr2, Fancc, Ankrd13b, Ttll3, Exoc2, Stx12, Emc3, Pdzrn4, Cnpy3, Col15a1, Serpinh1, Fancd2, Cdh3, Jph4,
Cert1, Tlk1, Gng3, Myod1, Fkbp1b, Eps8l2, Nutf2, Cst3, L1cam, Cnga2, Tnfrsf8, Oga, Ptpdc1, Gja1, Lamp5, Sphkap, Cap2, Metrnl, Galnt6, Rd3, Kalrn, Tspyl5, Ankrd27, Dhrs1, Sort1,
Astn1, Sbf2, Cbx4, Lrrc74b, Nfya, Lmbr1l, Rspo3, Slc4a4, Gfy, Zfp92, Plpp6, Pole, Sytl1, Thpo, Tspan7, Armcx1, Robo3, Ccnl1, Sema3e, Ddx25, Kcnh4, Prrg1, Mid2, Tlcd1, Plekho2,
Ttpa, Plpp2, Rgs12, Rnasel, Lingo3, Slc25a18, Rgs20, Tfr2, Mynn, Ak2, Abhd3, Chrnb2, Pip5k1b, Dnajc14, Ern2, Galnt13, Hnrnpl, Trim8, Atad2b, Uba1, Cplx3, Pcnx4, Ghr, Cfap69, Glrx2,
Ptpn5, Inhba, Pde7b, Htra1, Nbl1, Cyp11a1, Lpl, Senp1, Adamts20, Mlh3, Itpkb, Ankrd35, Cpox, Gpatch2l, Efhc2, Carhsp1, Sowaha, Sema7a, Dennd1a, Bpifb4, Gid4, Fhl1, Aldh1l2, Zbtb39, Pla2g4b,
Sfrp1, Dlg4, Meis1, Coch, Jakmip3, Ocm, Cdh2, Golt1a, Slc2a12, Bcan, Slc38a1, Cldn14, Plekhg4, Pla2g7, Zfp28, Adam8, Coq8b, Otop2, Apoe, Cenpw, Fundc2, Tmem63c, R3hdm1, Tbce, Rph3a,
Sst, Ppp1r14c, Sema5b, Avl9, Mybl1, Stmn4, Plekha2, Tcerg1, Med23, Scara5, Hcn3, Pcdhga9, Acot10, Ppp6r1, Trpc6, Arhgef39, Tmcc2, Frzb, Ftsj3, Gak, Camkv, Fbxw8, Ccng1, Cog5, Peg13,
Camk2b, Csdc2, Slitrk5, Sfrp5, Ralbp1, Gstm2, Dab1, Zbtb7c, Tsnax, Slc9a5, Hbp1, Clec11a, Mapk4, Lancl1, Rab9b, Septin5, Ric8a, Alad, Enkur, Ipcef1, Sh3yl1, Nudcd3, Net1, Cpne9, Atp1b2,
Sardh, Fam98c, Mapk6, Rubcn, Tmem198, Aspg, Tmprss6, Dnajc27, Pnkd, Dgkb, Rpa3, Pcdhgb6, Rilpl1, Fam13b, Mri1, Ppp1r1b, Cep120, Lin7b, Atp2b2, Papln, Slc38a3, Efhd1, Fam43a, Rida, Ablim2,
Ccdc27, Fgf10, Drc3, Hddc3, Fpgt, Tpx2, Nrn1, Slc39a12, Fam107a, Dbx2, Wdr62, Oscar, Baalc, Mms22l, Clk3, Tmc4, Egln1, Myo16, Fads1, Ncoa6, Myt1, Nlk, Marcks, Dmtf1, Xpo6,
Kcnj5, Mat2b, Golm1, Maf1, Ttyh3, Mmab, Oprk1, Lcat, Col5a3, Erap1, Pcsk2, Syt7, Cx3cl1, Phf2, Zfpm1, Sdf2l1, Sv2a, Cd302, S1pr3, Rragd, Gnl3l, Chrm1, Rad21, Bckdhb, Dbp,
Rpp25, Cpe, Rsrc1, Ankrd63, Tm7sf3, Plb1, Il33, Myh2, Gabbr1, Bub3, Btf3, Spag5, Hopx, Chrm3, Cyp4x1, Tmem97, Prkdc, Inpp1, Pcdh11x, Arsb, Sat2, Tmeff2, Qsox1, Cartpt, Avp,
Tuba1a, Fahd2a, Sema3f, Cxxc5, Slc27a3, Masp1, Tpk1, Cav2, Srsf12, Zkscan1, Camkk2, Csrnp3, Robo2, Cfap53, Pcyt1b, Afmid, Mfsd6, Bnip5, Cd300lg, Bcl2l11, Vps11, Col13a1, Cdk2ap1rt, Abr, Ppme1,
Cerox1, Rbm47, Coa8, Cat, Crhr1, Tcf12, Slc39a2, Cabp7, Prmt8, Actr1b, Tspan12, Atg9b, Etnk2, Lad1, Emilin2, Nptx2, Prkg2, Pcdhb19, Sparcl1, Kif11, Itpa, Fsbp, Mgll, Ndrg2, Grm4,
Akap5, Hspa1b, Fat4, Elavl3, Ankfy1, Npbwr1, Ly6e, Pradc1, Sfmbt2, Sgsm2, Ppp3ca, Tmc3, Slc16a8, Pin1rt1, Erc2, Snai3, Cad, Ppp1r15a, Ddn, Cntn6, Fads2, Kptn, Pitpnc1, Rbm20, Isca1,
Enpp4, Prss53, Igsf10, Tmem47, Psme1, Otud7b, Megf11, Sipa1l1, Ngef, Met, Wdr41, Cyp27a1, Rgs14, Nfe2l3, Nefm, Spag16, Mslnl, Echdc2, Lemd1, Scrn1, Cwc25, Efhd2, Fut9, Taf4b, Fam184b,
Phtf1, Prickle3, Mas1, Mmp17, Letm2, Snx11, Capn10, Smoc2, Scn1b, Fam219b, Nbea, Thrsp, Scg3, Sh3bp1, Fibin, Slc16a4, Usp2, Rbfox1, Lonrf2, Vwa5b1, Man1b1, Vdr, Jsrp1, Chm, Clip3,
Tst, Lmo4, Mtdh, Smpd4, Rasgef1c, Klhl5, Atp1a2, Cyria, Stac2, Spock3, Matn2, Ccn2, Pik3cd, Daglb, Necab3, Slc6a15, Vat1l, Cbx8, Snd1, Maf, Cpne2, Zfand2a, Hapln1, Mme, Smox,
Fgfr4, Cog1, Odf4, Rgs4, Itgam, Ifit3, Stk32c, Ada, Fxyd5, Mybpc1, Rdx, Atat1, Tspan5, Chn1, Grm3, Slc1a3, Dcdc2c, Slc30a3, Hspa8, Hjv, Bag2, Acot7, Phyhip, Onecut2, Clcn6,
Ap1g2, Hsp90ab1, Ncan, Fgfr3, Prkaa1, Tbc1d22a, S100a1, Arr3, Nlrc3, Isyna1, Polr2a, Atp1a1, Stard8, Acvr1c, Tmco6, Rpp14, Cckbr, Hdac11, Prdx6, Sstr1, Dmrt2, Atg2b, Dnai1, Ntrk3, Kcnk13,
Wnk4, Lyrm7, Kcnq5, Slc30a2, Alg9, Chst1, Tjp2, Cidea, Ak5, Raly, Gne, Mir100hg, Atad2, Cenpl, Kidins220, Fjx1, Asrgl1, Fzd10, Zfhx4, Aldoc, Tpm1, Sirpa, Tbc1d20, Prss16, Rfx2,
Mctp1, Gclc, Ankrd13a, Napa, Ube2g2, Tmem200c, Xaf1, Samhd1, Allc, Ddb1, Susd2, Rrm1, Qdpr, Slc17a7, Lats2, Foxm1, Glb1l2, Kcnh3, Rnf115, Tyro3, Nf1, Zcchc14, Dgkd, Farp1, Gpd1l,
Rgmb, Casq1, Mei1, Ccdc85a, Arhgap33, Dapk2, Ercc3, Clu, Stk32b, Cul4a, Tmem114, Niban1, Ubr1, Strn, Npc1, Ppp1r1a, Kctd17, Ctxn3, Agt, Jakmip1, Mien1, Pou4f1, Gpx6, Cadm3, Tm9sf3,
Kif5c, Cdk5r1, Ganc, Phlda3, Eda2r, Drc4, Nos1ap, Ntsr2, Tmem176a, Slc6a11, Dazap2, Vamp1, Hnrnph2, Marchf8, Rflnb, Pafah1b3, Otof, Tamalin, Arhgap17, Rec8, Crip2, Pcdh10, Clcn1, Serf2, Arhgef15,
Rimklb, Ntsr1, Cep152, Prkacb, Wfdc3, Nsdhl, Gabrd, Dlx4, Myh6, Def8, Pde8b, Col12a1, Adam33, Zhx1, B4galt5, Gpr85, Miga1, Stard3, Gsta13, Evc, Rasl10b, Pcsk9, Prrt3, Dusp14, Epop,
Tbc1d22b, Kctd6, Slc14a1, Lgals8, Dmp1, Mrps14, Mob3b, Rhbdd1, Tmem210, Arl4c, Slc26a11, Adamts13, Islr2, Fgd3, Cadps, Desi1, Crhr2, Qrfpr, Ckb, Ppm1h, Odad3, Nrxn3, Abcb6, Fhl2, Kiss1,
Vps35l, Rnf31, Rgsl1, Dact1, Ankrd23, Luzp2, Stat6, Lgi4, Atp2a2, Nell1, Serpine2, Lratd1, Itprid1, Clec18a, Kcnj10, Zmynd11, Gng4, Ccdc3, Krt8, Zbtb4, Pgbd5, Pla2g5, Prrt2, Myo1c, Chst11,
Scaper, Tnfrsf13c, Srsf6, Fbxl5, Exd1, Odad4, Fndc3b, Gns, Prxl2a, Pcdha7, Limd2, H2az2, Tll2, Sync, Lynx1, Cinp, Rgs13, Dnase1l2, Aff4, Ttc17, Grk4, Ss18l1, Adgrg2, Psat1, Dgke,
Ccdc183, Ppp4r4, Map6d1, Tesc, Tspan33, Ptpn20, Gria3, Elac1, Bfsp1, Htt, Ptpa, Dbndd1, Rbpj, Prdm8, Cdkn1c, Evc2, Atp6v1c2, Fgfrl1, Myo1e, Stk3, Rapgef1, Rbp4, Twf2, Acsbg1, Rc3h1,
Dnase1l1, Mtss2, Ppp1r9b, Dlec1, Crmp1, Ap1s1, Elovl7, Nmb, Cygb, Aim2, Il10rb, Edil3, Mdga1, Tubb2b, Pkhd1l1, Trank1, Lrrn3, Armcx5, Camkk1, Ramp1, Metrn, Myh7, Slc44a2, Gng12, Chml,
Mpp4, Tmcc3, Large1, Ahcyl1, Plagl2, Plk5, Vasp, Pcdhgb2, Chrna10, Tuba8, Tarbp1, Pip5kl1, Pdia5, Asxl3, Grb14, Bean1, Glt8d2, Tmem91, Hemk1, Idh2, Scn7a, Ttl, Ints7, Pim1, Aatf,
Mylk3, Dennd5a, Pced1a, Atxn1l, Pak6, Snap25, Mmp15, Tmod3, Cd63, Gpkow, Foxo4, Doc2a, Abhd1, Tmem8b, Sdf4, Erbb2, Fem1a, Igsf9, Tgm3, Dnajc10, Tlcd3b, Hhip, Batf3, Bmp1, Mmd2,
Pcdh15, Spcs3, Pltp, Map4k4, Haus3, Pak2, Ldhb, Chtf18, Fkbp14, Suv39h1, Sema3a, Eloa, Washc5, Stard10, Trim32, Vsig2, Hspa13, Cct3, Tph2, Nudt3, Anapc1, Aldh7a1, Usp25, Cbr3, Rfc5,
Tmem116, Lrp1b, Ttyh1, Trip12, Cdh15, Obscn, Gpm6b, Sertad2, Top3a, Snx12, Iah1, Ptch2, Nif3l1, Rdh5, Hgsnat, Rasa4, Cfap57, Tmem200b, Kbtbd7, Tef, Fgf1, Llgl2, Calml4, Vwa1, Slc7a8,
Tppp, Ppp3r1, Col17a1, Igfn1, Fbxo21, Aldh3b2, Pcdhgb7, Alox12b, Clcn3, Fancg, Gga2, Fam120c, Sec14l1, Kcna1, Nde1, Cacng3, Itih3, Fbxw7, Tmem40, Poln, Abca7, Foxj1, Olfm1, Phkg1, Rapgefl1,
Plxnd1, Slc25a34, Ddhd1, Zmat1, Fech, Ctdp1, Hmg20a, Nell2, Plcb1, Fermt2, Wipf3, Ptms, Kcng2, Nrsn1, Ell3, Pgam2, Eipr1, Eps8, Extl1, Rgs7, Dnm1l, B4gat1, Tal1, Pml, Chgb,
Gm2a, Synpr, Cxcl14, Scarf1, Acsl3, Aldh1l1, Arhgef25, Psmb8, Trub2, Zscan18, Kctd1, Scn4b, Tmem231, Brip1, Itpka, Irf7, Lmo1, Kiss1r, Magee1, Fxyd1, Sebox, Pcp4l1, Cacng6, Cyp46a1, Il12rb1,
Flii, Nudt4, Cavin1, Rasgrp2, Pop5, Dgat2l6, Morf4l1, Slc25a12, Maoa, Ntng2, Parp12, Brk1, Polr3b, Cd164l2, Usp47, Fut8, Mturn, Rnaseh2b, Gosr2, Mtpn, Rgs10, Arhgap10, Anapc2, Cracd, Ccdc74a,
Dcbld2, Racgap1, Sertm1, Acaa2, Rgl1, Rreb1, Calm1, Lin28b, Pola2, Tob2, Telo2, Trip4, Abcd4, Cfp, Grin2c, Cd4, Cnnm3, Rasgrp1, Tspan11, Pkd2, Wnt3, Gsx1, Grk6, Spop, Ercc5,
Prkce, Palld, Enpp6, Gapdhrt2, Zmynd10, Fam174c, Odc1, Adnp, Gcnt4, Wnt7b, Espnl, Vtcn1, Slc4a11, Tril, Dennd4a, Kif17, Tmem25, S100b, Neo1, Snw1, Macir, Ldhd, Taok3, Gnal, Ccdc24,
Tmem278, Adhfe1, Rsph1, Ecrg4, Rit2, Med9, Gpd1, Ramp3, Fam149a, Csmd3, Cdyl, Dgka, Syne4, Akt2, Sh2d5, Smim10l1, Cfap206, Anln, Hapln4, Lingo1, Rbfox3, Snx4, Itga9, Angptl2, Got1,
Cavin3, Kl, Fry, Slc25a37, Gnptab, Cyb5r2, Eva1a, Ciao3, Niban3, Wnt1, Btbd17, Nol11, Klhl1, Spsb1, Vash1, Thap1, Ctxn1, Hpdl, Maged2, Psmd1, Htr5a, Cep170, Ncoa1, E2f3, Lxn,
Ooep, Ifit2, Lipg, Prkar1b, Bora, Dhrs3, Usp11, Zcchc12, Kcns2, Gpr153, Gng11, Rrp15, Snx27, Wwc1, Tbc1d2b, Phf3, Tctn2, Jdp2, Limk2, Gdi1, Dcc, Adgrb3, Pld3, Neu2, Scrn3,
Kcnk4, Pcdhga11, Ncald, Rtn4, Myh1, Kcnk1, Trnau1ap, Sema4a, Rasd1, Cd200, Them6, Pcdhga10, C7, Dubr, Rabgap1, Cdc45, Prkcb, Slc19a3, Sephs1, Stim1, Slc25a41, Oaf, Gad1, Dio3, Asprv1,
Gucy1a1, Igfbp4, Trim54, Ptn, Arpp21, Npy, Tlcd4, Dnajc21, Ddx3x, Cpne5, Scn5a, Mx2, Gprasp1, Penk, Tmem132e, Tm6sf2, Slc1a2, Fam163b, Anapc5, Slco1c1, Ddx21, En2, Dop1a, Dnajc6, P4ha3,
Capn5, Pygm, Rev3l, Tada2b, Sav1, Mdfic2, Edem1, Tnfrsf4, Wdr59, Epha10, Tmprss5, Mapk12, Nploc4, Enc1, Nalcn, Prelp, Ube2ql1, Tprn, Fnip2, Ak8, Aifm3, Rab40b, Nlrp6, Samd9l, Isy1,
Epor, Gprasp2, Ptdss2, Ccdc136, Fam53c, Sbno1, Rapgef6, Cimap3, Pogz, Pttg1ip, Rbms1, Hhatl, Elovl1, Npy5r, Itk, Phc1, Eno2, Rasd2, Per3, Cxxc4, Fgfr1op2, Tet2, Rtn4rl1, Slc7a4, Emd,
Nrn1l, Bex6, Nphp1, Gab2, Spa17, Ddx5, Dpy19l1, Lctl, Dkkl1, C2cd4c, Disp2, Dhx57, Fam131a, Tatdn2, Cab39l, Usp48, Col6a2, Smpdl3a, Prpsap1, Krt18, Zfyve28, Dpysl5, Drc7, Acy3, Thsd7b,
Scart1, Flnc, Lbp, Npat, Inppl1, Narf, Smyd4, Slc39a10, Gdpd5, Shisa4, Bap1, Hook2, Mecp2, Ndrg3, Epc1, Sap30l, Ptpn3, Tmem43, Dpysl3, Camk2a, Hspb3, Flot1, Smpd3, Ranbp17, Ryr1,
Calm3, Pde1c, Socs2, Pfkm, Plekho1, Hpgd, Hipk4, Pkd2l1, Gpr83, Sec61a1, Arhgef10, Bag1, Satb1, Kcnv1, Crybb3, Ssc5d, Agmat, Insl5, Lrig2, Nup133, Pcdhb3, Cep164, Lbhd2, Nop14, Dnai4
